Organism: Homo sapiens
Source: Harmonizome dataset Tahoe Therapeutics Tahoe 100M Perturbation Atlas
Set type: drug perturbation
Association: gene-drug perturbation associations by differential expression of gene following drug perturbation
Measurement: gene expression by RNA-seq

Increased expression (100):
SMURF1, LAMB3, IGFBP3, TPT1, EGFR, MAP4K4, HSPA8, DHRS9, ZSWIM6, SMAD3, ABTB3, SACK1A, RABGEF1, MBOAT2, PPARD, MCL1, EXT1, ITGA2, EFNA5, PARD3, PLEC, ABTB2, ASAP1, TXNRD1, MXD1,
SGMS2, ARPC1A, DOCK5, FTH1, FMNL2, FLNB, THSD4, LAMC2, TPM3, CD55, PMM2, MPRIP, CLMP, HIVEP2, GRB10, LMTK2, CEACAM1, SIK3, HMGA1, SEPTIN9, RPL26, BMP6, LRRFIP1, TRRAP, PALM2AKAP2,
KLK10, CALM2, ATP2B1, GULP1, CALU, RPL37A, AKAP13, TM4SF1, ABL2, RALY, DNAJA1, UBC, MMP1, TGM2, HERC4, HSP90AB1, SEC31A, GREB1L, ARIH1, BNIP3L, CD59, ACTN4, LARP4B, EIF3H, ERGIC1,
UBE2H, RUNX1, EGR1, AHNAK2, ASAP2, B2M, HSPH1, CYSTM1, RPS8, RPS12, HNRNPA2B1, PTPRF, SAMD4A, EEF1A1, HSP90AA1, CHST11, ERC2, ZFAND3, MACF1, PIP4K2A, ANKRD11, EIF3A, HM13, AGPAT4, APP

Decreased expression (100):
- TMSB10 (thymosin beta 10)
- PTMA (prothymosin alpha)
- POTEF (POTE ankyrin domain family member F)
- ITGA6 (integrin subunit alpha 6)
- GAPDH (glyceraldehyde-3-phosphate dehydrogenase)
- S100A10 (S100 calcium binding protein A10)
- YWHAZ (tyrosine 3-monooxygenase/tryptophan 5-monooxygenase activation protein zeta)
- GPRC5A (G protein-coupled receptor class C group 5 member A)
- ERO1A (endoplasmic reticulum oxidoreductase 1 alpha)
- TSC22D2 (TSC22 domain family member 2)
- UACA (uveal autoantigen with coiled-coil domains and ankyrin repeats)
- RBPJ (recombination signal binding protein for immunoglobulin kappa J region)
- UBA6 (ubiquitin like modifier activating enzyme 6)
- F3 (coagulation factor III, tissue factor)
- S100A4 (S100 calcium binding protein A4)
- SLC35F3 (solute carrier family 35 member F3)
- MYOF (myoferlin)
- ADAM9 (ADAM metallopeptidase domain 9)
- PERP (p53 apoptosis effector related to PMP22)
- NPSR1 (neuropeptide S receptor 1)
- VCAN (versican)
- WASF2 (WASP family member 2)
- AKAP12 (A-kinase anchoring protein 12)
- LMO7 (LIM domain 7)
- ANLN (anillin, actin binding protein)
- LY6E (lymphocyte antigen 6 family member E)
- SLC38A2 (solute carrier family 38 member 2)
- PTPRR (protein tyrosine phosphatase receptor type R)
- SLC20A1 (solute carrier family 20 member 1)
- RPLP1 (ribosomal protein lateral stalk subunit P1)
- MUC17 (mucin 17, cell surface associated)
- SH3BGRL3 (SH3 domain binding glutamate rich protein like 3)
- RBM25 (RNA binding motif protein 25)
- ITGB4 (integrin subunit beta 4)
- ESYT2 (extended synaptotagmin 2)
- CCDC88A (coiled-coil and HOOK domain protein 88A)
- ARID4B (AT-rich interaction domain 4B)
- VIM (vimentin)
- SEPTIN7 (septin 7)
- CD2AP (CD2 associated protein)
- SKAP2 (src kinase associated phosphoprotein 2)
- PKM (pyruvate kinase M1/2)
- EEPD1 (endonuclease/exonuclease/phosphatase family domain containing 1)
- HSP90B1 (heat shock protein 90 beta family member 1)
- JUP (junction plakoglobin)
- LIMA1 (LIM domain and actin binding 1)
- LPGAT1 (lysophosphatidylglycerol acyltransferase 1)
- KCMF1 (potassium channel modulatory factor 1)
- LOC112694756 (uncharaterized LOC112694756)
- ZNF292 (zinc finger protein 292)
- VCL (vinculin)
- TNFRSF6B (TNF receptor superfamily member 6b)
- CD46 (CD46 molecule)
- TOP1 (DNA topoisomerase I)
- ACTG1 (actin gamma 1)
- PARP8 (poly(ADP-ribose) polymerase family member 8)
- ARL6IP1 (ARL6 interacting reticulophagy regulator 1)
- MARCKS (myristoylated alanine rich protein kinase C substrate)
- LYZ (lysozyme)
- CCNL1 (cyclin L1)
- PLEKHA1 (pleckstrin homology domain containing A1)
- ARHGAP29 (Rho GTPase activating protein 29)
- ITGB1 (integrin subunit beta 1)
- RTN4 (reticulon 4)
- CDH17 (cadherin 17)
- TOP2A (DNA topoisomerase II alpha)
- S100A6 (S100 calcium binding protein A6)
- SLMAP (sarcolemma associated protein)
- HIBADH (3-hydroxyisobutyrate dehydrogenase)
- MKI67 (marker of proliferation Ki-67)
- FGD4 (FYVE, RhoGEF and PH domain containing 4)
- DPY19L1 (dpy-19 like C-mannosyltransferase 1)
- XPO1 (exportin 1)
- HYCC2 (hyccin PI4KA lipid kinase complex subunit 2)
- TMEM165 (transmembrane protein 165)
- SREK1 (splicing regulatory glutamic acid and lysine rich protein 1)
- AP3B1 (adaptor related protein complex 3 subunit beta 1)
- CDC42SE2 (CDC42 small effector 2)
- AKAP9 (A-kinase anchoring protein 9)
- LUC7L3 (LUC7 like 3 pre-mRNA splicing factor)
- GOLGA4 (golgin A4)
- GNAS (GNAS complex locus)
- GARS1 (glycyl-tRNA synthetase 1)
- USP3 (ubiquitin specific peptidase 3)
- NEK7 (NIMA related kinase 7)
- RHPN2 (rhophilin Rho GTPase binding protein 2)
- APAF1 (apoptotic peptidase activating factor 1)
- PSD3 (pleckstrin and Sec7 domain containing 3)
- RPS4X (ribosomal protein S4 X-linked)
- RIOK3 (RIO kinase 3)
- CSTB (cystatin B)
- CENPF (centromere protein F)
- PPDPF (pancreatic progenitor cell differentiation and proliferation factor)
- SERPINB1 (serpin family B member 1)
- ARPC1B (actin related protein 2/3 complex subunit 1B)
- EPCAM (epithelial cell adhesion molecule)
- RPS6 (ribosomal protein S6)
- PLAC8 (placenta associated 8)
- THOC2 (THO complex subunit 2)
- RSF1 (remodeling and spacing factor 1)

Gene set: Lapatinib ditosylate_AsPC-1
Lapatinib ditosylate perturbation in AsPC-1 cell line (Tahoe Therapeutics)
